MEF2A KD MOUSE GSE47150 CREEDSID GENE 367 DOWN
Mus musculus (genes given as human orthologs), ChEA3 benchmark signatures

Content: genes that go down after a single transcription factor is knocked out, knocked down or overexpressed (GEO study)

Genes (235):
ERCC5 PON1 TMEM175 TBC1D10C ETV5 CTRB1 LRIF1 SAV1 ULBP1 NSMCE4A RNASE1 SEC23B CYP2E1 NR1H2 TNP1 NPDC1 TXK RPL7L1 FKBP10 DCP2 RASA3 IFT70B HPS4 BGN TUFT1
WRAP53 SIRT2 WDR36 SNRPD2 NBEAL2 SERPINF1 GPR61 PRSS35 REV1 FKBP8 AARS1 CLU GIT1 RGCC ALDH3A2 FMO1 PEX11A SLC30A7 IFFO1 SFTPB NUCB1 TEKT4 EARS2 COPG1 ZC3H18
SLC25A15 SERPING1 EMG1 BHMT AARS2 SH3PXD2B NDUFA2 INPP5A RNASEH2C SDC1 HEY1 TINF2 WDHD1 MAEL NTAN1 ENO1 IFI30 RANGRF SPANXN4 SP2 ALLC NTSR1 TPST2 SEMA4A MAEA
COL6A1 CCDC47 MYL12A PXDN BRINP1 CDSN IER5 CAPN2 PDIA4 HSPB9 GLMP TMEM184B DUSP6 SGTB MTMR12 VAMP8 BZW2 SEC13 MGST1 UBQLN3 VPS26A TNFAIP1 BLVRB KLK1 PRELID3A
PLS3 KIF2C RNF122 OAF ROBO4 ATCAY XKR5 CTIF ITGB1BP1 ENTPD2 UBE2A GALT THAP11 U2AF1 VCPKMT NFE2L1 MYOZ1 PVALB EBP TPSG1 SH3BP1 ASB6 ATF4 MEX3C SPG21
SLC4A2 MEX3B SLC6A8 NOP2 TSPYL5 OCA2 FAM149A DEFA5 KRT1 CSN1S2AP KERA CNOT8 COPS8 MFAP5 NDUFB3 NCAPD2 SUMO2 HES1 DHX35 PITPNA MGAT4B TICAM1 GAMT DAD1 LRRC19
COMMD4 EML3 DNAJC7 S1PR3 SMIM7 AHCY MARS1 ABI3 SLC44A2 EFL1 LAMP1 DDX42 ZBED6 TENT5C OTUD1 BLOC1S1 VPS51 GPC1 POLG2 MAPKAPK3 HDAC7 BBS5 CSE1L RAI2 HDAC4
SF3B4 SLC9D1 SNRPD1 GRHL1 LRRC74B CSK CMAS RAB11FIP5 JPT2 FABP5 IDH3B ZC3H12A CHN2 PHETA1 LENG8 NMUR2 GGA2 OLFML2A NIFK RPS6 CELA1 TMEM14C OLFML1 MATN2 TNFRSF18
ADAT3 SFT2D3 POPDC3 PTP4A1 CENPI BACH2 ARMCX2 FLCN COQ2 SRPK1 RDM1 HEY2 TLCD1 WDR38 PEX13 FAH MRPL37 CDH1 HDAC1 SH2D3C FAU E2F2 CELA3B LIM2 CORO2B
MAP7D1 YPEL5 ST6GALNAC2 MS4A1 CTBP1 SMARCAL1 CCND3 AP1B1 GARIN2 GCHFR
